Set: CPC005 A549 24H-dipropyldopamine-10.0
Species: Homo sapiens
Database: Enrichr library LINCS L1000 Chem Pert
Set type: genes differentially expressed after treatment with a drug or compound
Resource: https://clue.io/

Up-regulated or higher (92):
COPS8, XK, FGF8, REEP4, PRX, NRXN2, IGHMBP2, SYT11, KCNMA1, ITGA4, FSD1, UBR7, FAM182B, RREB1, ABHD6, TM9SF1, GFUS, CXCL2, ITGB1BP1, PCBD1, TAPBPL, CBX3, INF2, RPA1, KAZN,
NUDT9, IMPG1, KDM4A, ZXDC, DEFB1, BMP3, KDM6A, MEAK7, MYCBP2, ZNF329, PTPN2, WSB1, SFRP1, DTNA, PTMA, ATP6V1C1, LCN2, TXNRD1, ATRAID, MPZL1, CACNA1G, PDX1, LMO4, PKLR, RNF167,
KCNJ13, ULK2, TG, FBXO11, AKAP13, CTNNAL1, DICER1, CPOX, LGALS8, NRF1, TBX10, DNMT1, GNAT1, SYNRG, ITGB6, POU4F2, SERPINB13, NTRK2, SNX11, TJAP1, BAZ2A, FZD9, MVB12B, NPEPL1, IGHM,
ALOX5AP, WDR7, COPS7B, MPP3, TFEB, MMP2, FOXM1, TOMM34, NPR1, ATP1B1, CALY, TAX1BP1, CYP1A2, KCNS1, ZWILCH, NQO2, TCP11L1

Down-regulated or lower (73):
AAK1 ABCA5 ABCA6 ACRV1 ADGRB1 ADSS2 AKR1C1 AP1M2 APOC1 ARHGAP25 ARL4C ARMH3 ARPP19 ARTN ATP5PD ATXN10 ATXN7L1 B4GALT3 BABAM2 BAHCC1 BAHD1 BCLAF1 BMAL1 BPESC1 BTC
C6orf62 CAPRIN2 CASP2 CCDC121 CCL5 CDH17 CENPS CEP135 CFLAR CHN1 CIB2 DARS1 DCHS2 DHRS2 DNASE2 DNTTIP2 DRD1 EHMT1 EPB41L1 ERG ESS2 EVA1B EXTL1 FAM193A FBP2
FDPS FMO2 GABRA4 GAPDH GATA3 GRB14 H2AC11 HS2ST1 JPT2 MLLT11 NOP14-AS1 NTRK2 PIN1P1 PLSCR1 PMAIP1 PRKAR1B PVRIG REX1BD RRN3 WDR26 WIPI1 YJU2 ZNF862
